Organism: Homo sapiens
Source: Enrichr library LINCS L1000 Chem Pert
Set type: genes differentially expressed after treatment with a drug or compound
Resource: https://clue.io/

Up-regulated or higher (72):
- CALU (calumenin)
- CAMK2B (calcium/calmodulin dependent protein kinase II beta)
- TDRD3 (tudor domain containing 3)
- IL22RA1 (interleukin 22 receptor subunit alpha 1)
- ALMS1 (ALMS1 centrosome and basal body associated protein)
- CLEC16A (C-type lectin domain containing 16A)
- CDK16 (cyclin dependent kinase 16)
- MAP2K2 (mitogen-activated protein kinase kinase 2)
- ATN1 (atrophin 1)
- RETREG2 (reticulophagy regulator family member 2)
- MTMR7 (myotubularin related protein 7)
- EI24 (EI24 autophagy associated transmembrane protein)
- BLMH (bleomycin hydrolase)
- NCR3 (natural cytotoxicity triggering receptor 3)
- FOXC2 (forkhead box C2)
- DNTTIP2 (deoxynucleotidyltransferase terminal interacting protein 2)
- CR2 (complement C3d receptor 2)
- ARHGAP28 (Rho GTPase activating protein 28)
- EP400 (E1A binding protein p400)
- CLTA (clathrin light chain A)
- P4HTM (prolyl 4-hydroxylase, transmembrane)
- NABP1 (nucleic acid binding protein 1)
- PRNP (prion protein (Kanno blood group))
- MAB21L1 (mab-21 like 1)
- NOX4 (NADPH oxidase 4)
- NR0B1 (nuclear receptor subfamily 0 group B member 1)
- DTNB (dystrobrevin beta)
- HNRNPA3 (heterogeneous nuclear ribonucleoprotein A3)
- FICD (FIC domain protein adenylyltransferase)
- ATP6V0A2 (ATPase H+ transporting V0 subunit a2)
- CDC14A (cell division cycle 14A)
- P4HA2 (prolyl 4-hydroxylase subunit alpha 2)
- OR1D2 (olfactory receptor family 1 subfamily D member 2)
- JUN (Jun proto-oncogene, AP-1 transcription factor subunit)
- NAXD (NAD(P)HX dehydratase)
- MEIS3P1 (Meis homeobox 3 pseudogene 1)
- NBR1 (NBR1 autophagy cargo receptor)
- CYP2E1 (cytochrome P450 family 2 subfamily E member 1)
- CIZ1 (CDKN1A interacting zinc finger protein 1)
- XK (X-linked Kx blood group antigen, Kell and VPS13A binding protein)
- DSG2 (desmoglein 2)
- NOTCH1 (notch receptor 1)
- WASHC3 (WASH complex subunit 3)
- CCND2 (cyclin D2)
- IFT81 (intraflagellar transport 81)
- ITCH (itchy E3 ubiquitin protein ligase)
- CDC45 (cell division cycle 45)
- AP1S1 (adaptor related protein complex 1 subunit sigma 1)
- KCNJ12 (potassium inwardly rectifying channel subfamily J member 12)
- DNAH3 (dynein axonemal heavy chain 3)
- RSU1 (Ras suppressor protein 1)
- CHCHD7 (coiled-coil-helix-coiled-coil-helix domain containing 7)
- TGOLN2 (trans-golgi network protein 2)
- LRFN4 (leucine rich repeat and fibronectin type III domain containing 4)
- EIF2B3 (eukaryotic translation initiation factor 2B subunit gamma)
- NOLC1 (nucleolar and coiled-body phosphoprotein 1)
- AOX1 (aldehyde oxidase 1)
- AP3S2 (adaptor related protein complex 3 subunit sigma 2)
- TCP10L3 (t-complex 10 like 3 (pseudogene))
- TF (transferrin)
- SGCB (sarcoglycan beta)
- ITGA8 (integrin subunit alpha 8)
- IMPG1 (interphotoreceptor matrix proteoglycan 1)
- CA12 (carbonic anhydrase 12)
- CBFA2T2 (CBFA2/RUNX1 partner transcriptional co-repressor 2)
- ODR4 (odr-4 GPCR localization factor homolog)
- LDLRAP1 (low density lipoprotein receptor adaptor protein 1)
- TGFB2 (transforming growth factor beta 2)
- ZNF512B (zinc finger protein 512B)
- APMAP (adipocyte plasma membrane associated protein)
- HMOX2 (heme oxygenase 2)
- F10 (coagulation factor X)

Down-regulated or lower (55):
- AAGAB (alpha and gamma adaptin binding protein)
- ADCY2 (adenylate cyclase 2)
- ADM (adrenomedullin)
- AGK (acylglycerol kinase)
- AMIGO2 (adhesion molecule with Ig like domain 2)
- ARHGAP25 (Rho GTPase activating protein 25)
- ATP6V1D (ATPase H+ transporting V1 subunit D)
- B3GALT1 (beta-1,3-galactosyltransferase 1)
- BAHCC1 (BAH domain and coiled-coil containing 1)
- BCLAF1 (BCL2 associated transcription factor 1)
- BMAL1 (basic helix-loop-helix ARNT like 1)
- C6orf62 (chromosome 6 open reading frame 62)
- CALY (calcyon neuron specific vesicular protein)
- CASP3 (caspase 3)
- CAT (catalase)
- CCDC33 (coiled-coil domain containing 33)
- CCDC40 (coiled-coil domain 40 molecular ruler complex subunit)
- CCL5 (C-C motif chemokine ligand 5)
- CD164 (CD164 molecule)
- CDH4 (cadherin 4)
- CDKN1C (cyclin dependent kinase inhibitor 1C)
- CISD1 (CDGSH iron sulfur domain 1)
- CMAS (cytidine monophosphate N-acetylneuraminic acid synthetase)
- CRHR2 (corticotropin releasing hormone receptor 2)
- CTNS (cystinosin, lysosomal cystine transporter)
- CUL9 (cullin 9)
- DCP1A (decapping mRNA 1A)
- DEXI (Dexi homolog)
- DMAC2L (distal membrane arm assembly component 2 like)
- DYRK1B (dual specificity tyrosine phosphorylation regulated kinase 1B)
- EPS8 (EGFR pathway substrate 8, signaling adaptor)
- EYA2 (EYA transcriptional coactivator and phosphatase 2)
- FAM149B1 (family with sequence similarity 149 member B1)
- FPGS (folylpolyglutamate synthase)
- GATA3 (GATA binding protein 3)
- GNPDA1 (glucosamine-6-phosphate deaminase 1)
- HFE (homeostatic iron regulator)
- ITGB3 (integrin subunit beta 3)
- JMJD6 (jumonji domain containing 6, arginine demethylase and lysine hydroxylase)
- KCNK15 (potassium two pore domain channel subfamily K member 15)
- KNG1 (kininogen 1)
- LDB3 (LIM domain binding 3)
- MST1R (macrophage stimulating 1 receptor)
- NRAS (NRAS proto-oncogene, GTPase)
- PGM1 (phosphoglucomutase 1)
- PIP4K2A (phosphatidylinositol-5-phosphate 4-kinase type 2 alpha)
- PMP22 (peripheral myelin protein 22)
- PNLIPRP2 (pancreatic lipase related protein 2 (gene/pseudogene))
- PROS1 (protein S)
- PRR15L (proline rich 15 like)
- RECK (reversion inducing cysteine rich protein with kazal motifs)
- ST3GAL6 (ST3 beta-galactoside alpha-2,3-sialyltransferase 6)
- XBP1 (X-box binding protein 1)
- ZNF821 (zinc finger protein 821)
- ZNF83 (zinc finger protein 83)

Gene list: CPC014 A549 6H-BRD-K01436366-10.0
